Organism: Homo sapiens
Source: CM4AI KOLF21J CRISPRi Gene Perturbation Atlas, Harmonizome

Up-regulated genes (235):
CCDC88B, ZNF593OS, AGAP2, DBX2, PIH1D2, USP44, CD19, ABCA4, SH3TC2, AGO4, SLC23A3, CFAP299, TTLL8, FOXD4L5, CGB7, RSPO3, CRELD2, DYNAP, OR52A5, MNX1, CLEC14A, SLC17A3, KCNG2, LYZ, SLC25A34,
BORCS6, FRMD3, AZIN2, BTNL9, TRIM29, TMPO, UBE2C, ARID2, KHDC3L, LY6G6D, WNT7B, VIL1, F7, OR6A2, CATSPERD, LCP2, CBY2, RASA4, TM4SF4, C22orf42, TP63, SMTNL1, LAMA4, STAP1, TSPAN8,
ZSCAN4, PROC, OVOL1, KCNS1, PADI1, BTK, SAP30BP, MATCAP2, ENKD1, TEX29, ERICH6, UMOD, MUC16, PAG1, SLC4A3, FAM186A, ACTR3C, MS4A15, GK, CLEC18A, ABHD1, ROPN1L, WNT9B, RAB11FIP3, TNMD,
ALDH3B1, TAS2R50, NTRK1, C11orf16, C2CD4B, ATG3, CHRNG, IL12A, ZNF679, RSAD2, OPRL1, SCNN1B, ALG10B, CDH17, SLC25A29, SEPTIN14, RGS20, NLRP7, INHBC, SLC22A14, DCLRE1B, SMIM41, KLHL17, PRDM14, PLET1,
GALR3, FBXL22, ZNF703, ARHGDIB, BHMT, IRF8, ART1, RSPH14, EXOC3, RSPH1, VCX3A, KCNE2, RHEX, DDTL, CDH15, CCDC187, HLF, CD1D, SNRPE, GAS2L2, FRAT1, DENND2D, TSPAN32, APOBEC3A, GABRA5,
ESAM, MAFA, KLK6, OR51A7, S100B, GBP4, SIM1, HTRA4, FAM131C, IP6K3, LGI4, FAM221B, CYBB, CDH22, ZIC3, BEST1, EPN3, SLC26A1, RREB1, SCGN, ZMYND12, UBE2L5, CRB2, TRIM15, ZFP1,
RLBP1, LPO, TRIM7, ASCL5, UTS2R, RXRA, LMOD3, SPACA5, RAX, TAS2R1, RGPD3, PABPC1L2A, CREG1, SPACDR, FOXJ2, PCDHA4, DPRX, NUP210L, NTRK2, SIGMAR1, LRCH1, FOXN1, LYL1, COX7A1, CD22,
ADGRG3, ARPC1A, ADGRG1, GSTM5, GOLIM4, DRC5, TBC1D26, SULT6B1, ENOX1, THSD4, LDLRAD2, MEP1B, LY6L, ZNF410, SRSF12, ASPA, AP4B1, PENK, SLC10A4, JPH3, DUSP10, NPIPB8, SYTL4, TMEM238L, IRX4,
CALM3, USP50, SEMA3G, TNIP3, KAT7, FOXN2, FAM228A, TMEM170A, EGR2, SHCBP1L, MAEL, IL18R1, ANKRD22, ETV2, LHX6, CSMD3, SDR9C7, REP15, ADAMTS17, SPMIP3, TTI2, ATP6V1B1, KRTAP5-10, CACNA1G, MYO1A,
TMEM200A, C4BPA, NOTO, ZNF408, STEAP1, AWAT2, STXBP5, RNASEL, GPR20, BTLA

Silenced gene: EIF1AD
